Gene list: BMI1 DEPLETION human GSE6015 sample 142
Species: Homo sapiens
Database: Enrichr library Gene Perturbations from GEO
Study: GSE6015
Set type: genes differentially expressed after knockdown, knockout, mutation or overexpression of the named gene
Resource: http://www.ncbi.nlm.nih.gov/geo/

Up-regulated or higher (320):
GALNT10 RAP1B B2M PTPRO PDIA6 MORF4L2 WSB2 HLA-C LGALS3 SEC61B UCK2 S100A11 CREB3L1 SMURF2 BDNF SPDL1 EIF6 COPB1 SRP14 EEF1G ANAPC13 UGCG RPS5 TAGLN2 SRP9
UQCR11 MSN PRDX1 MIF H3-3B TRMT112 IL11 EIF2S2 NDUFA1 VPS28 FTH1P5 ITGA5 TIPARP VPS4B CAPNS1 SOD1 FZD6 KIF5B JTB RNPS1 TIMM8B EEF1B2 LOC100505584 PFN1 AP3S1
PPP3CB SHC1 RPL29 TXNRD1 HLA-B RRAS EFEMP1 SPARC CAPZA1 HNRNPA1L2 RLIM DDAH1 MMP1 GNG5 COL1A1 CALM2 ARF4 TNPO1 TMX1 COX7A2L WNT5A TMEM14B SRGN MCFD2 RAB1A
ZMIZ1 ATP5F1E TCEAL9 RPS7 ITGA2 CXCL8 RPN2 NPTX1 GAR1 UQCR10 LOC728825 ERBIN CEBPB ANXA2P2 YWHAB KLF10 SEM1 PFKP PPIF YBX1 DDX5 CCN1 FERMT2 RACK1 IGF2BP3
F2R HLA-A GARS1 TMA7 RHOC RPL5 DYNC1I2 SCAMP3 NME1-NME2 LRRC17 HERPUD1 CDKN1A UAP1 UBC PTMAP5 GABARAP YWHAQ ATP5MJ ARPC1A ANXA2 P4HA1 SLC2A3 MYDGF NEDD4 SLC30A1
RPS3 ARCN1 GCLM GMFB TMED5 RTN4 NHP2 RPL11 MYL12B UBE2E3 IPO7 TUBA1A SUCO EIF1 CD164 EIF4A2 TNFRSF12A MGST3 NT5E FZD7 GBE1 SEC13 U2AF1 SACS C5orf15
CCT4 MORF4L1 LEPROT COMMD8 METTL9 LAPTM4B PTTG1IP CDK17 DKK1 XYLT1 PDGFC ARL6IP1 PRKAG1 BIRC2 COX7B NPTN TM9SF3 NDEL1 MARCKSL1 RPS8 EXOSC9 HMGB1 KLHDC3 YWHAE HMGA2
PHC2 SRPX CCT3 TM9SF2 NEDD8 CYP1B1 CFL1 TAGLN ELOVL1 ATP6AP1 TFPI2 ARPC2 FAM3C TSC22D1 ACTR3 NDUFS5 MYL6 RPL37 DDX21 SCG5 GSTP1 AP2S1 FGF2 PLAU ANXA6
KTN1 DEGS1 ZDHHC7 YIPF5 TGFBR2 TPM4 TPM1 NOP10 PABPC3 ENO1 PTP4A2 STT3A MT1G FKBP1A IGFBP3 ATP5F1A HOXB2 ARPC5 RBM7 VAPA HYOU1 AMIGO2 UQCRH MMP2 DYNLT3
TIMP3 PLOD3 ID1 PPP2CB TMEM123 SERPINE1 CBFB MTHFD2 SERPINE2 LOXL1 COX5A MATR3 SPOCK1 MIR1244-3 GFPT1 MYH9 ACTB GNB1 FOXD1 SLC2A14 NAA50 POMP RPLP0 ARHGEF2 SLC3A2
RHOA UBA2 SMS MAPK6 TMEM258 GABARAPL2 FTH1 MRPL33 SUMO2 ADNP BZW1 HNRNPR MYBL1 PDCD10 EIF3L SHLD2 ARPC5L TXNIP COL6A2 NECTIN3 LTBP2 ASPH UFC1 CADM1 LAPTM4A
MT1E TMBIM6 LIMS1 MICAL2 THBS1 IER3 ARPC3 CEP170 RPL19 CMPK1 FN1 COMT ITM2B EEF1A1P9 INHBA CCN2 RPL8 ATP6V0B ITPRID2 FXYD5 ILK TLN1 SEC11A COL6A3 TBCB
RPL21 PSMB7 PNRC2 SLC7A5 RAB5IF DYNLL1 STAT3 PPP1R11 AMZ2 EMP3 MORF4 LAMC1 ELK3 YARS1 P3H1 UBE2NL TMEM59 RPL26 PRSS23 LASP1

Down-regulated or lower (280):
ACTN4, ADAMTS1, ADD3, ADM, AHNAK, ALCAM, ALDOA, APEX1, ARID5B, ARMCX6, ATIC, ATP2B4, ATP5F1C, ATP5PO, AURKA, AVPI1, BASP1, BDKRB1, BEX3, BMI1, CAMK2N1, CAND1, CANT1, CAPN2, CAPRIN1,
CAV1, CAVIN1, CCL2, CCT7, CD248, CD44, CD63, CD9, CDC20, CDC25B, CDCA8, CEBPD, CEMIP, CHCHD2, CKAP4, CLIC1, CLIC4, CNP, COPS3, COPZ2, CORO1C, COX6A1, COX6C, CPSF7, CRELD2,
CSGALNACT1, CSRP1, CSRP2, DARS1, DBI, DCN, DCTN3, DDX46, DDX47, DENR, DHCR24, DHX15, DOK5, DSE, DUSP14, DYNC1H1, DYNLT1, EFEMP2, EIF4H, ENOPH1, EPB41L2, ETHE1, FABP5, FADS2, FAM162A,
FAT1, FBLN5, FBN2, FBXL7, FHL2, FIS1, FLNA, FLNC, FOXC1, FOXM1, FSTL1, FZD2, GADD45A, GAPDH, GEM, GGNBP2, GLRX, GNG12, GPI, GPRC5A, GPX4, GREM1, GSN, GSTO1, GYS1,
H3P6, HEBP1, HIGD1A, HINT1, HMGN2, HMGN3, HNRNPA1P10, HNRNPAB, HNRNPH3, HPCAL1, HSP90AA1, HSP90AB1, HSPB1, HSPE1, HUWE1, IARS1, IARS2, IFITM2, IGFBP4, IGFBP5, IGFBP6, IMPDH2, KPNB1, LAMTOR5, LDHA,
LDHB, LGALS1, LIPA, LITAF, LMNB2, LOC399491, LOX, LOXL2, LPAR1, LSM3, LTA4H, LUM, LY6E, MAGED1, MANF, MAPK3, MCM2, MELK, MEST, MFSD1, MRPS33, MT1H, MT1X, MT2A, MTCH1,
MTCH2, MYH10, MYL6B, MYLK, NACA, NDRG1, NDUFB3, NDUFB6, NLRP1, NME4, NOMO2, NUCLEOLIN, NXN, OAZ1, ODC1, PABPC1, PCBP2, PCDHGA9, PCOLCE, PDIA3, PFKFB3, PGAM1, PGK1, PGM1, PLAT,
PLPP3, PLS3, PMP22, PPA1, PPIA, PPP1R3C, PRC1, PRDX6, PSMB1, PSMB3, PSMD10, PTBP1, PTGS2, PTMA, PTX3, PYGB, RAB13, RBMX, RBX1, RHOB, RHOBTB3, RND3, RPL10A, RPL12, RPL13A,
RPL13AP6, RPL22, RPL23A, RPL24, RPL3, RPL31, RPL34, RPL36, RPL36AL, RPL4, RPL41, RPLP2, RPS13, RPS17, RPS19, RPS2, RPS20, RPS23, RPS3A, RPS9, RTCB, RTRAF, RUVBL2, S100A10, S100A6,
SCD, SEC31B, SERINC3, SF3B5, SH3BGRL3, SH3GLB1, SLC20A1, SLC39A14, SLIRP, SMAD3, SNRPA, SNRPB2, SNRPD2, SNURF, SNX7, SRM, SRSF9, SSB, STAU1, STUB1, SUCLA2, SULF1, TAF10, TCEAL4, TCF21,
THAP12, THY1, TMEM126B, TMEM14A, TOMM34, TOMM6, TPD52L2, TPM2, TPT1, TRAM2, TRMT5, TUBA1B, TUBB, TUBB3, TUBB4B, TUFM, TYMS, UBE2S, UBE2V1, UBL5, UCHL1, VIM, VOPP1, VPS26A, VPS35,
WFS1, XPO1, ZMPSTE24, ZNF638, ZWINT
